# Kifunensine

Organism: Homo sapiens
Source: Enrichr library LINCS L1000 Chem Pert Consensus Sigs
Set type: genes differentially expressed after treatment with a drug or compound
Resource: https://maayanlab.cloud/sigcom-lincs/#/Download

Up-regulated or higher (247):
A2M, ACP6, ACTG2, ADA2, ADO, ADORA2B, ADPGK, AFF1, AIDA, ALOX15, AMACR, ANOS1, APOL1, AQP3, ARCN1, ARF4, ARMCX2, ASRGL1, BHLHE41, BMP7, BNIP3, BST2, C1QTNF3, C3, C5AR1,
CA9, CADPS2, CASP10, CCNB1, CCR1, CCR2, CCT5, CD1D, CD200, CD300A, CD53, CD74, CD93, CDS1, CEACAM5, CEBPA, CFI, CGA, CHL1, CKAP4, CLDN3, CLEC7A, CLINT1, COL10A1, COL1A1,
COL4A2, COLEC12, COPA, COPB2, COPS7A, CRABP1, CREB3L1, CTSE, CTSO, CTSS, CXCL11, DACH1, DAP, DAPK1, DHRS2, DLGAP5, DNAJA1, DPYD, DPYSL3, DTX4, DUOX2, E2F2, EGR2, ENC1, ENO2,
EPYC, ERMP1, ESRP1, FA2H, FABP4, FABP5, FAM120A, FAM13A, FAM169A, FBP1, FBXW7, FCGR2A, FCGR2B, FCGR2C, FILIP1L, FKBP10, FPR3, GANAB, GASK1B, GBP1, GLUL, GOLGA3, GOLM1, GOLPH3, GOLT1B,
GSTT1, HK2, HLA-C, HLA-DQA1, HLA-F, HOXB6, HS3ST1, HSPA6, HYOU1, IFI16, IFI44, IFI44L, IFIH1, IFIT1, IFIT3, IFITM1, IFRD2, IGF1, IL27RA, IRAK3, ISG15, ITGA4, KCNJ15, KDELR1, KDELR3,
KIF20A, KLF4, KLK6, L1TD1, LAMA4, LAMP3, LDLRAP1, LGALS3BP, LGR5, LIPG, LOX, LPAR6, LRRC59, LSP1, LY6E, LZTFL1, MAGED1, MAN1C1, MANF, MAP3K5, MBOAT7, MECOM, MIPEP, MLEC, MMP10,
MNDA, MUC4, MX1, MX2, MYDGF, NDNF, NEFH, NELL2, NFE2, NID2, NLGN4X, NR1H2, NRP1, NUCB1, NVL, OAS1, OAS2, OAS3, OASL, P4HTM, PAK1, PARP4, PDGFRL, PDK1, PDLIM3,
PDPN, PDZK1IP1, PEG3, PGAM1, PGK1, PLA2G2A, PLAT, PLN, PODXL, PPARG, PRPF31, PSIP1, PTN, PTP4A2, PTPRD, RAB25, RBM47, RBPJ, RCBTB2, RGCC, RRP12, RSAD2, SDC2, SEC24D, SEC61A1,
SELENOW, SEMA3C, SEMA4D, SERINC5, SERPINF1, SFRP1, SFRP4, SHB, SLC12A8, SLC17A6, SLC17A9, SORL1, SPARC, SPATS2L, SPON1, SPRR3, SRPRA, SRPX2, SUB1, TAGLN2, TBC1D4, TCF21, TCN1, TENT5A, TFF1,
TFF3, TGFBI, THBS2, TJP2, TMPRSS2, TMPRSS4, TNFSF10, TOX3, TRIM36, TRIP13, TSPAN5, TSPAN8, TTC3, TXNIP, VCAN, WFDC2, XAF1, XPO7, YME1L1, YWHAE, ZDHHC11, ZFPM2

Down-regulated or lower (245):
ABCC1, ABCC3, ABHD4, ACOT13, ADAMDEC1, ADGRG6, ADIRF, AHNAK2, AKR1B10, AKR1C1, AKR1C2, AKR1C3, AKR7A2, ALDH3A1, AMIGO2, AMOTL2, ANXA4, APOC1, ARHGAP29, ARL2, ARL4A, ARMCX6, ARPP19, ASAP2, ASNS,
ASPH, ATP2B1, AXL, BANK1, BCHE, BCL2L1, BEX1, BHMT2, BIRC3, BTG3, C1S, CA12, CACNA1A, CARD10, CASP2, CAV1, CAV2, CCL19, CCN3, CD19, CD72, CD79B, CDH1, CDKN1A, CDKN2C,
CEBPG, CHAC1, CLU, CNN3, COCH, COMT, CPA3, CRISP3, CRP, CRYAB, CSF2RB, CSTA, CTH, CTSA, CXCL12, CXCL13, CYBRD1, CYP1B1, CYP4F3, CYP51A1, DDIT3, DEFA4, DEFB1, DKK1, DLC1,
DNAJA3, DNAJC6, DNASE1L3, DSTN, EDN1, EFHD1, EHD1, EIF2S3, EPHX1, EZR, FADS3, FAM222B, FERMT2, FEZ1, FGB, FGF13, FHL1, FKBP1B, FTH1, FXYD2, G6PD, GALC, GALNT1, GATA2, GC,
GCH1, GCLM, GEM, GLS, GLUD1, GNA11, GNAI1, GNG11, GNG12, GPM6B, GSTM3, GULP1, HACD1, HACD2, HDDC2, HMOX1, HOXC10, HPGD, HSPB7, HSPB8, HTATIP2, ICAM2, IFRD1, IGFBP5, IL18,
ITK, KDSR, KLRB1, KRT14, KRT81, KYNU, LGALS3, LMCD1, LMO4, LRP8, LSS, MAMLD1, MAP2, MGP, MID1, MS4A1, MS4A3, MSX1, MT1E, MT1F, MT1G, MT1H, MT1HL1, MT1M, MT1X,
MXRA7, NPY, NPY1R, NQO1, NR0B1, NRCAM, NSG2, NUPR1, NXN, OFD1, PAX5, PBLD, PEG10, PENK, PERP, PIGB, PIR, PKIG, PLA1A, PLAAT3, PLAGL1, PLEKHF2, PLS3, PMP22, PON2,
POPDC3, PPP1R1A, PPP1R3C, PRG2, PSAT1, PSPH, PTGDS, PTP4A1, RAB29, RAB9A, RABGGTB, RASGRP1, RBM34, RELB, RGS20, RHOD, RHOF, RMDN1, RND3, RNF115, RPS5, RRAS2, RUBCNL, SCG2, SCRG1,
SDC3, SERPINB2, SERPINB9, SFN, SGCE, SLC35D1, SLC38A1, SLC3A1, SLC3A2, SLC7A11, SLC7A5, SMURF2, SNAP25, SOX9, SPIB, SPP1, SQSTM1, STC2, STK17A, SUPV3L1, SYNM, TAX1BP3, TGIF1, THBD, TIMM22,
TM4SF4, TMEM106B, TMEM14A, TMEM97, TNFRSF11B, TNS3, TOB1, TOM1L1, TOX, TP53I3, TPD52L1, TPSAB1, TRIM16, TSC22D1, TSPAN7, TTC17, TXNRD1, UGCG, WFDC1, ZNF91
